DDX41
Homo sapiens, CM4AI KOLF21J CRISPRi Gene Perturbation Atlas, Harmonizome

Up-regulated genes (353):
AADAT, ABCA5, ABHD18, ACRV1, ACSL1, ADAMTS4, ADCY3, ADPGK, ADPRM, AIF1, AIFM2, ALOXE3, ANKRD35, AP1G2, AP5Z1, APOA1, ARHGAP4, ARID5A, ARL9, ARMC7, ATG9B, ATP13A1, ATP23, ATP2C1, AURKAIP1,
B3GALT6, BCL10, BOC, BTN3A3, C15orf40, C1orf167, C1orf202, C1orf50, C9orf152, C9orf72, CA2, CABIN1, CALU, CAND2, CAPN6, CATSPERT, CBX8, CCDC107, CCDC28A, CCDC33, CCNE2, CCT6B, CD200R1L, CD300A, CD4,
CD40, CDC42EP5, CDKN2AIP, CELSR1, CFAP77, CHRNE, CHST13, CIAO1, CIDEB, CIMAP1A, CIZ1, CLIC5, CNOT4, CNTN2, CREBRF, CREG1, CRYBA4, CRYBB1, CST6, CXCL2, CYP27C1, CYP4X1, DCAF1, DDX60L, DECR2,
DEPDC7, DOHH, DPH1, DPY19L2, DUSP4, DYDC2, EBF3, ECRG4, EFNA2, ELMO2, ERFE, ERO1B, ESRP2, ESS2, ETFDH, ETFRF1, F11, FAM161B, FAM171A2, FBLN5, FBRS, FBXO48, FCSK, FGL2, FITM2,
FLI1, FMNL1, FREM3, FSIP1, GABRR3, GAL3ST4, GBA1, GLA, GLB1L, GLIPR1, GLRB, GPSM1, H2BC18, H2BC26, H4C9, HAP1, HAPSTR2, HAX1, HEATR4, HEYL, HHLA1, HLA-F, HTR1A, IFFO2, IGFBP5,
IKZF5, IL15RA, IL6R, INKA1, ITGA10, ITM2B, ITPRID2, JMJD6, KAT2B, KAT5, KATNA1, KCNK15, KLHL27, KLK1, KRABD4, KRT7, KTI12, LARP4, LCA5L, LENG9, LIAT1, LIF, LIN7B, LPAR3, LRRC39,
LRRC7, LRRK1, LRRTM3, LZTS3, MAP10, MAP1A, MBLAC2, MEIS1, MESD, METRNL, METTL26, MFSD1, MFSD6, MMP15, MMP2, MMP25, MOK, MRPL24, MRPS35, MSANTD7, MSC, MTFR2, MTNR1B, MTSS1, MUS81,
MXD1, MYL7, MYO1H, NAB2, NACAD, NAMPT, NAPA, NBN, NDUFA13, NDUFS1, NECTIN2, NEDD4, NFIC, NOMO2, NPHS1, NPIPA1, NPW, NPY5R, NSA2, NXPH4, OCRL, OPTN, OXTR, PARP14, PATL2,
PCDH10, PELI1, PIANP, PIR, PLA2G6, PLEKHF2, PLEKHG6, PLXND1, PNMA2, PNPLA7, PPHLN1, PPP1R3F, PRR7, PSMD9, PTPRR, RAB19, RAB33B, RAB40B, RAB6B, RASAL1, RASD2, RASSF1, RBM4, RCAN1, RECQL5,
REEP4, RELL1, RILP, RIT2, RMDN2, RNF103, RNF157, RNF169, RNF19B, RNF215, RSAD1, RUSC2, SACK1F, SARDH, SCN4B, SCUBE1, SCUBE3, SEMA6C, SIK3, SKIC2, SLC12A7, SLC14A1, SLC16A7, SLC22A3, SLC22A5,
SLC27A1, SLC2A6, SLC35F4, SLC39A13, SLC41A3, SLC45A3, SLF1, SMAD5, SMIM10L2B, SNX15, SP8, SPAM1, SPATA24, SPDYE9, SPIB, SPMIP6, SPON1, SPRED3, SRC, SRP54, SRPRB, SRSF11, SSR3, STK3, SUSD3,
SYNJ1, SYT11, TAC3, TADA2B, TANGO2, TAS2R4, TBC1D30, TENT5D, TFCP2L1, TGDS, THAP6, THG1L, TIPIN, TLR3, TMBIM4, TMEM107, TMEM120A, TMEM130, TMEM144, TMEM151B, TMEM18, TMEM205, TMEM218, TMEM250, TMEM54,
TMEM74B, TMEM97, TMPRSS11F, TOGARAM2, TOR4A, TP53INP2, TPBGL, TRAFD1, TRAPPC13, TRIM39, TRIM72, TRMO, TRPM1, TTC21A, TTLL7, TULP4, TVP23C, UBE2Q2, UBE2U, UBOX5, UQCR10, USE1, VCX3B, VEGFC, VPS29,
VPS9D1, VWA1, WDR18, WDR37, WDR55, WDR83, WNT3, XKRX, ZBTB33, ZBTB7C, ZC2HC1C, ZC3H11A, ZDHHC12, ZNF10, ZNF155, ZNF19, ZNF205, ZNF222, ZNF227, ZNF250, ZNF416, ZNF460, ZNF518B, ZNF674, ZNF689,
ZNF718, ZNF773, ZNF800
